# PTBP2

Organism: Homo sapiens
Source: CM4AI KOLF21J CRISPRi Gene Perturbation Atlas, Harmonizome

Up-regulated genes (200):
RP1L1, PON3, HDAC10, FAM90A1, PIANP, OR6J1, GMFG, FAM9C, TNFRSF6B, NXPE1, DNTT, RSPH6A, NOG, C17orf107, CRTAM, CABP4, FETUB, LRRC71, TG, HMG20B, OR11G2, STAM2, LPO, TRIM58, PKP1,
REXO5, SGMS1, MNX1, POMGNT1, ARHGAP36, METTL24, PCDHB9, VXN, SMAD3, SCGB3A1, CEP131, NAA11, NIPSNAP1, CES4A, ANKRD62, VENTX, MUCL3, PEX10, CFAP410, OR51F2, TDRD10, CHRNA6, CYP26C1, NEU4, PAX8,
GP1BA, SEMA3D, TMEM212, CPPED1, MYH15, NUTM2A, TPPP3, LOC124903317, TPPP, TRIM67, SPATA31H1, TM4SF19, PPBP, HBM, NR2C2, STXBP5L, LYZ, SHISA5, CLRN2, FGF17, DNASE1L2, RALB, LPAR5, PRRT1, ALCAM,
GPRC5A, ANAPC5, USP26, XRN1, QKI, CCDC87, MFF, ENPP6, ANGPTL3, CPO, PRSS50, HTR1B, C5orf46, MYADML2, CKMT1A, C4orf50, SFSWAP, KRT17, C9orf57, NUDT1, KIF2B, ACOT12, MAG, LMNB2, CCDC27,
TLN2, CST11, MS4A4E, CLEC6A, SMIM45, ERVV-1, GFRA3, HIGD2A, CCR8, SIM1, TPBGL, CIDEA, SERINC4, FAM240A, CELA2A, UBQLNL, LVRN, MINAR2, ADAP1, TMPRSS6, SPATA25, SCNN1A, HBG2, IRX5, HOXA7,
AKAP7, TRPV3, PCDHGA1, DNAH17, NXNL1, FCN3, KLK3, CRYBA1, ZDHHC13, MAL, PCDHA7, RHAG, SRSF5, SPNS3, GDF3, PAX3, RPA4, COX18, TLX2, CRH, IGFBP7, IRX2, PALLD, C5AR2, CEP295NL,
PRPH, MEPCE, GCM2, LAIR1, SDSL, PRR35, NAT2, DNAAF6, FOXG1, PLA2G4D, OOSP3, GUCY1A1, EREG, TXLNB, VTN, ETV3L, BMP5, PITPNM1, OR1B1, NPPB, PRR4, FPR1, PHGR1, TSGA13, MRPL19,
PLIN1, ALG10B, ISL2, FOSL2, TUBB1, FAM240C, GIMAP4, PCDHGB4, SLC32A1, AGR2, HSD3B7, OR2AG1, KCNS2, SSMEM1, CCER2, LDHC, PDYN, VSTM2A, EDDM3A, PEAR1, SLC2A4RG, TBC1D28, KANTR, ALDH8A1, IL40
